Organism: Homo sapiens
Source: Enrichr library RummaGEO DrugPerturbations 2025
Set type: genes differentially expressed after treatment with a drug or compound
Resource: https://rummageo.com/

Up-regulated or higher (1086):
STN1, PLCG1, AP2B1, ATP10D, STK10, ARID3B, RALGAPB, EIF3C, VIPR2, SEC31A, CDKL1, DDX6, NPIPB13, INPPL1, DPYD, HOXB3, FCMR, SSH2, NCOR2, OGT, TSEN54, OTUD4, DCAF7, RAP1B, RIN3,
MPZ, AGAP2, DDI2, FMNL1, CD79A, SOCS2, RASAL3, GBP4, AHCYL2, PRR5, LPIN1, NPIPB2, CYP4V2, SF3A1, PML, RNF213, JPH1, SCART1, RIPOR2, NPAS2, EIF2AK1, TXNIP, ARL2BP, FLT4, SRRM2,
CREB3L2, WWP1, PPIL2, ALS2, SOCS1, COPB2, BTN3A3, TCAF1, WASF2, PITPNA, RDH10, BICRA, GIGYF1, STX2, CBFA2T2, UGP2, GPR157, TRIM66, ARL17B, SBK1, DNAJB6, RANBP10, GNPTAB, STIM1, CYFIP2,
POM121, AGAP6, P2RX5, APOL1, SMOX, UTP20, ACVR1B, TARDBP, ATXN2, ICOS, SIK3, CDK11B, GNA12, MSN, NCKAP1L, CLSTN3, USP9Y, CBFA2T3, EPAS1, DENND4B, UTP4, ARID1B, CASP8, PDE7A, LY6G5B,
SLA2, LIN28B, ANAPC5, SRSF5, PLPBP, ZNF160, SLC25A44, CASP10, MARCHF9, PARP9, TCIRG1, TRA2A, SYNJ1, AAK1, PFKFB2, EIF5B, BRD3, SPOCD1, MON2, ISG20, SRY, CDH23, PCDHA6, LUC7L2, DEGS1,
MFSD6, MGRN1, PTGES3, TRAPPC9, SYT15B, EFR3A, TSPAN14, TNKS2, RNASE12, DPP4, HSPA5, SLC35E3, TMEM217, RUNX3, SLC7A6, C20orf96, ADGRG1, DPF3, PCBP2, SLFN13, PDE9A, MAP1LC3B, NFKB1, SRSF4, CISH,
AFF3, ZACN, PECAM1, TAOK3, SP100, UBE3B, ACSL5, AKAP1, SF1, ZNF655, NFX1, YWHAB, SOAT2, PIK3C2B, KLF9, STRADA, ZZEF1, CARMIL2, GDAP1, SRP68, CHMP4B, JAKMIP1, BCL9L, DDX5, TRIM14,
S1PR1, HNRNPA2B1, SPG7, DOCK5, BMPR2, WDTC1, DOCK8, NBEAL2, TESPA1, CTSK, DENR, ATP6V0C, TRAPPC14, PCNX2, CDH4, STARD5, PXDN, NAA60, BAZ2A, GRIPAP1, SLC4A4, PPP1R3E, PITPNM2, FMNL3, MARK2,
PLCL2, HIVEP3, GAR1, RGL4, ACTR2, DDX60, PUS1, REC8, TRERF1, CES3, VPS13C, PHC1, SCN7A, POLR2A, TNFSF10, SUPT6H, RGPD1, PHYKPL, PRRC2C, KIF3B, KCNAB2, VAV3, AMPD3, ZCCHC14, ATP11A,
CNDP2, P4HB, ANKRD44, RETREG1, BICD1, ENO3, IFI44, ZMAT1, ITGA1, IL16, RPS16, CFLAR, WDR26, WASHC5, RNF145, RAB5B, IPO8, COPA, BRPF3, ZSWIM8, ZKSCAN1, DNAH17, CXXC5, WASHC2C, KLHL6,
INTS1, LPAR2, RINT1, CDC25B, IQGAP2, LRRFIP1, ATXN7L1, USP15, CCAR2, LSP1, CBX5, POLR3A, TRAF3IP3, EIF4EBP2, KDM3A, EXOG, FGD5, PUM2, RDH13, MUC4, PIGG, SLC20A2, AKNA, FAM171A1, ZC3H4,
CSNK1D, RAB7A, IGSF9B, SREK1, PAG1, KIAA0930, SDR39U1, SIPA1L3, HGSNAT, WIPF2, TMC6, IFNAR1, ACIN1, MEAK7, CD69, FHIT, CASP2, DDX46, MBOAT2, RSAD2, DTX3L, PRKCB, CCDC57, DLGAP4, APBA2,
MFHAS1, GATAD2B, SPMIP4, E2F3, NEK9, NLRC5, PLGLB1, RNF144A, HSF4, ATF7, IFI16, HSP90AA1, RNF157, PDE4DIP, MON1B, ETV6, RNF44, PRKAR2A, CAPZB, TREML2, SPCS2, DDX17, ZNF276, MAVS, FAM120AOS,
PITPNC1, PARP12, LIMD1, SMAP2, CRTAP, TYMS, TAGAP, CARD11, KIFC2, ZBTB7A, GDI1, PPP2R2A, AHDC1, CD7, RXRB, APAF1, AEBP1, PRKCA, LCP2, DCAF5, SH2B1, HEG1, BEND4, SWAP70, SYCP2,
CTSD, HNRNPM, SMCR8, C3orf62, TAF7, GIMAP6, GSTK1, SPNS1, ADA2, TTLL3, EEPD1, GCSAM, TAPBP, SFI1, TRANK1, CAPRIN2, DDHD1, CFTR, CYP2U1, CNN2, FER, SYNRG, GIMAP8, ABR, MZF1,
ZNF780B, PRKCSH, MBD4, PCSK7, ANO8, ASIC1, APOBEC3G, FTH1, HECTD4, ADAMTS1, TMT1A, ZNF718, ZMIZ2, EPSTI1, CCDC92, FLCN, ACSL1, ZNF827, ANKRD11, USP7, STAT5A, CLEC2D, KLLN, UBALD2, PPTC7,
NDFIP2, PCBP1, MRTFB, SLC6A4, TMEM131, KLF6, NKG7, SCN9A, DIAPH1, ACAA1, RRAS2, CD8A, RCAN3, ARRB1, AP3M1, MAP4, POGZ, PTPRA, RNF24, CAMTA2, GPR155, LPAR6, IFT172, HPS1, TRIB2,
FBRS, SON, EP400, CD6, PTPN3, KDM2A, ABCC5, RALGPS1, POLG2, ATIC, MAST4, RASA3, MMAA, PRPF19, ARHGEF3, SP140, ATP10A, RASSF2, ANKZF1, PEX5L, UBE4B, HIPK1, SETD1A, GOLGA8A, TFAP2C,
SHFL, GAL3ST4, SLFN12L, ASXL2, GOLGA1, TMEM120B, BIN1, PITRM1, SEC14L1, WDR19, TBC1D17, NPIPB3, P2RY10, STAT2, TSPOAP1, ZNF677, GAB3, FKBP1A, PHF21A, SHISA2, CREBBP, PLIN2, ENTPD4, TMEM63A, CCDC97,
RBM33, PRRC2B, FBRSL1, MED28, PLAGL2, CSTB, LASP1, PACSIN1, MRNIP, ETS2, SEC16A, SLC44A2, TBC1D4, ZFHX3, PSME3, PLAGL1, CADPS2, ENTREP3, TRIM8, RGS3, CERT1, JAK3, MEN1, MAPK8, LMO2,
ETS1, RASSF3, NUP160, TFCP2, PLEC, TRPM2, TNRC6B, POM121C, SH2B3, ST3GAL1, RAD52, DEFA4, RAB43, ANKRD52, TRMU, NPIPB5, CCDC88C, PITPNB, DCHS1, NPIPB11, VANGL1, FBN1, PPAN-P2RY11, ERICH1, TACC1,
KCTD1, TANK, ARHGAP9, UVSSA, TRIM56, ZDHHC8, GGT7, KCTD10, ABLIM1, KLC3, MEGF9, ATP1A4, STAC3, RNF10, TEPSIN, DDX3X, SEC63, MYOM2, CELF2, TP53I11, TAB3, SLCO3A1, SCAF4, C3orf18, BCL9,
TGOLN2, CDK11A, ANKFN1, HNRNPA3, BPTF, HNRNPUL2, BIN2, SCN8A, CD84, SIRT7, ZNF558, PPP1R18, WIPF1, ZC3H7A, TAF6, RRM2B, AGO1, CNOT3, CCDC88B, TESC, NPRL3, SYNE3, MGAT5, PTPN23, AGER,
CD99, SEMA4D, EXOC6B, DYNC2I1, CHFR, DDX51, LARP4B, SH3BP5, DIP2B, DNAH1, APOBEC3C, RAVER1, UNK, SLC8B1, GGA3, MSI2, LARP1, TSPAN5, TUBGCP4, RABL2B, SYMPK, UNC13D, IL2RB, CD2, GRAMD1A,
PROSER1, SH3BGRL3, FHIP2B, NCOA6, ACOX1, HECTD3, TRIM5, MDK, TCF7L2, PIK3R1, IFIH1, FBXO9, SLC4A8, TBC1D22B, SLC35E2B, RECQL, MCM6, SEC31B, ESYT1, PLCB2, KAT6B, TEX261, CCAR1, PI4KA, GUCY1A1,
TOX, AVIL, CES4A, SLC25A45, OXR1, ATF7IP2, RPLP1, NUB1, ARHGEF6, OPTN, STAT4, CPT1B, IDS, IKBKE, ARHGEF1, AKAP13, USP36, SPPL3, DOCK9, POLR3D, SP140L, CMIP, CCNK, DGLUCY, USP20,
TET3, ZBED3, APOBEC3F, FAM217B, ST3GAL5, LDLRAD4, KMT2D, TELO2, ZNF862, POC1B, SRCAP, OFD1, PABIR2, ANKRD13D, RNF138, SH3PXD2A, LAX1, GMIP, ADGRA2, ACAD11, ADAM22, FOXJ2, PTGER4, PBX2, OSBPL5,
DTX1, NDRG1, EIF2AK4, TAF4, SSBP3, UBASH3B, ZNF445, ANKRD33B, TRAF5, LDB2, CEP41, DDX42, SNX19, POLR1A, ALOX5AP, SLC6A20, BICDL1, PLXNA3, KDM6B, MPHOSPH8, GABBR1, R3HDM1, BAG3, RAPGEF1, NXPE3,
NFATC1, ZNF814, EXTL3, UBA7, NPEPPS, SERINC5, NBPF11, BATF, DGKA, MIDN, DSCAM, MED23, DDX60L, SORL1, ARMH1, FUS, SEC23IP, PHF8, HDAC7, OAS2, COTL1, TTYH3, NKTR, ZMIZ1, CD28,
DENND1C, DDX23, MYO7B, STAMBPL1, ADAM19, MARF1, TIAL1, RGS14, GIMAP1, CPNE3, VAMP2, FAM193B, UBQLN4, CRYZL1, TRIM25, SEC24C, ZNF37A, PHACTR4, SLC38A7, GIMAP2, USB1, SMARCD1, LY9, TAF15, TRAPPC1,
CFH, ALDH5A1, SKAP1, CAMKK2, ZFC3H1, PABPC1L, DUSP6, RSRP1, UBR4, TAF1, LUC7L3, EIF2B1, ANKH, RBM25, ZFP36L2, ZNF761, HIPK2, TTC39B, TTPAL, NABP1, TIRAP, CERS6, MAN1A1, TSPAN7, ATP2A2,
IPCEF1, EWSR1, ZSCAN18, TXK, NCAPG, MLLT6, IKZF5, ARID1A, SORBS3, DTX3, MAPKAPK2, NUMB, LY75-CD302, MYO9B, WBP2, INTS6L, FLT1, SMG7, SYNJ2, MAP2K6, PPP1R21, MLXIP, PTK2B, NEXN, EXOC7,
CFAP44, RARA, STAT6, TRIM52, TNK2, KCNJ11, TMEM94, PAIP2, SPTBN2, SETD1B, RAP1GAP, AKAP17A, TUG1, APOBR, SYNGAP1, CHST12, ARAP1, SH3BP2, LDHA, SLC45A4, ADNP, MATCAP1, SELPLG, POLE, MTNAP1,
RHOU, KAT2A, CNOT6, ZNF10, CEP95, HPCAL1, CD300A, MYO1B, PMP22, HIF1AN, BOD1L1, ALAD, CIZ1, ANKLE2, TBL1X, TRIM41, ATN1, ZNF664, B4GALT1, VPS13B, MSL3, SNRNP200, XPNPEP2, SLC22A23, IRF1,
TRAF3, KLHL3, KLF10, PARP14, RASAL1, ACD, NFILZ, ZNF706, ULK1, TACC3, TGFB1, ITGA6, ITSN2, MAP3K12, OXNAD1, PNMA2, CLSTN1, MDC1, PYHIN1, LENG8, NHERF1, PRKDC, GBP1, CHERP, GRK5,
VPS37B, DAZAP2, IKBKB, RAB11FIP1, NFATC2, PDLIM5, UBP1, SLFN5, ASCC2, PRR12, TSC22D4, FGR, EIF4G2, CYBC1, ZNF83, ZNF84, TPST2, ANKRD13A, MAN2B2, HEMK1, PRPF38B, CTR9, SULT1A3, U2AF1, ARMH3,
MXD4, UNC119B, VPS35L, IFT38, ANP32B, MLLT1, CEP104, EPN2, LZTS1, ASAP1, UTP3, PLAAT4, SSH1, RASSF4, RPTOR, ZNHIT6, ATXN1, CD48, TNRC6C, FZD6, USP4, MBD6, TAGLN2, MAPKAPK3, PIK3R6,
SETD5, FBXW8, HNRNPA1, PGRMC2, NEDD9, CUX1, SLC18A2, ZDHHC23, BTN3A1, PDE1B, TP53INP1, USP25, CROCC, PIK3R5, AGL, PTPN11, EIF3A, ST6GAL1, TMC8, NDST2, APOBEC3D, HNRNPD, PIP4K2B, CD53, OAS3,
VNN2, GON4L, CLPTM1, GLUL, JMJD6, NBPF12, EPB41L2, RGPD3, BCL2L11, PDCD11, PREX1, TRIM22, SUFU, FKBP5, VPS33A, ERN1, IRAK4, ORAI1, IQSEC1, UTRN, SMIM24, CPT1A, RBMS1, SLC22A5, ZNF215,
ADGRE5, GSDMB, PLEKHA2, HCLS1, FAM229A, DYNLL2, TIMELESS, SMARCC2, CLDN15, VAMP1, TNFSF8, PGGHG, C2CD5, WNK1, RALB, RBM15, FBXO41, MAN2A2, MAP2K3, GSK3A, ARF3, CTSB, STX16, TMEM164, APEX1,
ARHGAP17, SLC35D1, CTC1, PRKCH, KDM2B, MAML1, ABCC1, MYD88, FBXO32, ZMAT3, TRRAP, IGF1R, ITGAE, TLE3, MANBA, ELF4, CYTH1, GOLGA8B, MYO5C, BCAT1, ZFAND3, LRCH4, PSMC5, PRR13, SYNE1,
RNLS, SLC9A1, WDR81, TUBA4A, RBMS2, BCL2, APLN, SUSD6, ZDHHC6, MYO5A, CDK5RAP3, BTG1, ORAI2, SLC18B1, FAM78A, EPHB1, ICA1L, HNRNPH3, TCF7, SRSF6, NUP214, SIDT1, ZNF154, PRKCE, PDPR,
ZNF587, VSIR, GAB2, RGPD2, TMEM229B, LAPTM5, RSKR, NDST3, PRPF8, PLEKHM1, MAT2A, NLRP4, GALNS, KDM4C, AGO2, CTDNEP1, LITAF, WASHC2A, EZH2, RBM19, GALNT6, CTDSP2, ATXN2L, PPARD, CRTC1,
DENND5A, BRD4, RFX1, BHLHE40, KMT2B, ZNF26, NXF1, LONP1, CDK2AP1, SPON1, SLAMF6

Down-regulated or lower (889):
SARS1, MYLIP, HSP90AB1, VRK1, ATAD2, ITGA4, RPL37, CEP57, H2BC14, EIF3L, BRWD1, SMIM15, DUT, TUBB6, CWC15, TMED3, DBNDD2, HSD17B4, RAPGEF5, AKR1C3, MCM7, TIMP2, PANK3, RAG1, ECM1,
SYF2, KIF18A, MYCBP2, CDC27, CENPN, DPY19L1, FANCI, UXT, POLE2, NUDT8, USP1, EFL1, SLC6A20, ABCG1, SERGEF, IKZF2, APBB2, DLGAP5, BCL2L1, TBX20, TMEM256, KDM5B, POGLUT2, HAUS4, TSHZ3,
PYCR1, DESI2, SLC8A1, NPM1, GPHN, H2AZ1, SINHCAF, KNSTRN, KIF23, COPS2, SLC7A11, CCDC144A, CSNK1G3, MSANTD3, TSTD1, SLC41A1, ZNF639, GALNT1, H2BC26, CHEK2, DAB2IP, CXCL3, TP53I13, ATF5, PDCL,
TSHR, SDE2, PTTG1, RTTN, POLGARF, ZNF469, RNF181, RNPEP, ZNF280D, NUF2, XRCC5, ZNF652, IWS1, ZNF678, RUVBL1, PTPN2, ZNF184, CSTF1, NUP93, SMARCA2, PRDX1, CUL5, CTCF, USP53, AK4,
PLPP1, SRSF8, H4C15, PSMA6, SLC39A6, MRPS26, CCNJL, MGAT4A, DUSP10, CHD1, GARS1, SUB1, CD38, CEP170, RPL21, GSTM3, LGMN, RNASE7, ITPRID2, KIF20A, COX6B1, IARS1, TLE1, ETV5, SP3,
ITFG1, MED12, GNAZ, RIMKLA, C15orf61, AFG3L2, TEX30, KNL1, DBN1, FAM162A, SLC4A7, RBBP9, MXI1, SNRK, CHCHD2, TBC1D31, HDIP1, NAPG, CDK1, OLA1, IDH2, DIAPH3, RPL26, ABTB3, LOC102724023,
COX8A, EIF2A, UBE2T, RESF1, GAS7, GMFG, DYM, PLEKHA1, MYH10, FXYD6-FXYD2, PARD6B, TMEM106B, ANXA1, ARPP21, RBMX2, CDC6, PCDHB11, BORA, SEC23A, MYL12B, LNPK, CPXM1, ASS1, REPS1, ZIC2,
EDEM3, UBA6, ID1, NDUFA13, NAPRT, PMPCB, CEBPZ, PUDP, KANSL1L, CCNB1IP1, H2BC5, FAF1, GRPEL2, TK1, CCT8, SNRPD2, CYB5A, TFDP2, HAUS1, RMND5A, PTPMT1, ZGRF1, UHRF1, RPS15, HIGD1A,
NREP, SRPK2, RBBP8, UBE2S, DYNC1I2, TUBA1B, MND1, ZNF714, SHMT2, NEDD1, CDR2, UBE2J1, SMPD3, BROX, TNFAIP8, SLC35F2, SNRPE, B4GALNT1, ADAMTS17, MAPK6, H2AC6, TEX19, MDH1, CLMN, GALNT15,
NDC1, STK32B, POLR1F, NDUFA6, XRN2, NAT8, ST8SIA2, DMAC1, RPA3, CD151, PRIM2, RPL17-C18orf32, CRK, PDHB, CENPH, RHOC, DARS1, ACSL3, CCNH, ADAM15, CNFN, RWDD1, IVNS1ABP, NUDT11, CENPVL3,
AKAP12, HDLBP, SLC39A8, SP4, UBC, IRAG2, PSAT1, KLHL11, PHLPP1, UQCRFS1, NCKAP1, ZEB1, NUP155, NPR2, PXYLP1, ADPRM, PTPRS, PRDX2, ATF7IP, RAB3GAP1, SETD7, RFX2, CSE1L, TTC33, PHF21B,
FGFR1, PSMD8, NDUFV2, FBXO45, LONRF3, MCM10, HSPA1B, PTPRU, FA2H, SESTD1, CHEK1, CEP76, MAGED2, PSMA4, MXD3, EIF4A1, ARHGEF5, NLE1, NUDT21, DTD1, TPX2, TIPIN, DEPDC1B, ARHGEF10, EXOSC8,
PHF3, TMEM141, MRPS21, PCK2, RPL11, IPO7, FANCD2, NARS1, CCNB2, DIS3, PMEPA1, BEX3, LIN7C, EPHB2, TUBA1A, EIF3E, CEP192, SALL2, DENND5B, BTF3L4, FYB1, STIL, RPL15, SPAG9, MMUT,
TLE4, IGLL1, RDX, TM9SF2, AURKA, CD4, MRPS27, H2BC21, RNASEH2A, TXNL1, SLIT3, TBL1XR1, PGRMC1, GFI1, LYST, DTL, GBE1, ALDH6A1, SERPINB9, ZNF644, TMCO4, CIB2, ACBD7, BUB3, PRPF6,
SCARB2, ZNF460, KIF2C, PEMT, RPS25, FOCAD, MYB, TCF12, PALS2, NCOR2, ZNF681, SLC3A2, MIMS2, LDLR, NUP58, CCDC15, MCM5, AIF1, SSBP2, ECSIT, H2BC4, CEP128, IMPDH2, ARL4A, CEBPG,
RFC4, ENOX1, ITGB3BP, PMAIP1, CCND3, RCAN2, PFN2, GAS2, BCL11A, KLHL15, SCAMP1, TKT, NAT14, SDHA, TXNDC12, ELOVL4, ADRM1, APP, ATP5F1A, SDHB, B3GAT1, FNDC10, XRCC6, BAMBI, CENPU,
KIF16B, RRAGD, ZNF367, TUBAL3, IGFBP2, LRRC28, EIF4A2, P4HA1, IPO5, TBCA, GALNT12, ZMYND19, UBA52, CMTR2, RPL23, MRPL57, HMMR, NDUFAF3, TM6SF1, COL9A3, HTATIP2, GLP1R, PKM, RUVBL2, IGF2BP3,
ZNF627, RPL10A, PER3, GINM1, CTNNB1, RAB8B, ZNF486, ADAMTS3, OIP5, YEATS4, PFDN4, H2BC9, SACK1D, RPS27, ZNF148, CLDN1, POU3F2, PPP2R5C, ATRN, RUBCNL, BCHE, PLEKHG1, MTREX, RPS8, YIF1B,
RAB11A, SPC24, CLNS1A, SCRN1, ZMYND8, NECTIN3, CDKN1B, CRB1, ATL2, RORC, VMA21, NCAPG, ERAP1, VDAC1, ORC3, FBXO22, GPALPP1, ATF4, CLIC4, VTA1, PTTG1IP, ESCO2, PSMB3, ARL13B, TIPRL,
EXOSC5, GET1, SH3TC1, NRARP, PCLAF, CEP350, MUC3B, IDH3A, CHMP1B, HMGB2, B4GALT2, ABHD17B, EVI2A, SKA1, AGRN, PCCB, TRIM44, PRNP, FYRD1, DNAJC15, UBL7, PACSIN3, NDUFB5, NUP133, NUSAP1,
LMO4, PSPC1, RPL14, CCT4, ACTN1, ID3, VAT1, LRRC40, MCM3, FBXL5, PAIP1, CDCA4, UBE2E3, MRPS30, CDKN1C, EPRS1, HLTF, PLCL1, PSTPIP2, PPM1H, PAFAH1B3, RPL12, CHRNA3, MIS18BP1, CRABP1,
U2SURP, STS, TANC1, TCEAL9, PRKCZ, BUD13, UQCRC1, EIF3D, CA8, SLC43A1, SMC4, MLLT11, CD320, FSTL1, ARHGEF11, ATP5F1C, ASF1B, CSKMT, ZFP91, BRCA2, HSPA13, EEF1B2, CRYBG3, TOP2A, TERT,
CD81, SNRPB, BARD1, ADNP2, DCP2, RPL35A, MZT1, CD1C, ARHGAP15, USP37, CAPZA2, SEPTIN11, ASF1A, CDC42BPA, ESD, PHF7, ZNF423, PDE3B, EID1, PSMB6, MICU2, CDC20, ILF2, TES, SLC39A10,
ZNF451, OGN, CALM2, SKA2, FLNB, CDC42EP3, GCAT, DYNC2I2, STK26, PGK1, ZNF277, ECT2, ANKS6, BLM, MTSS2, APIP, ALDOC, TARS1, NELFE, PTDSS1, PIBF1, OXCT1, FAM107B, CBX3, SMAD2,
GGCT, FEM1B, MRGBP, SLC14A1, SOX5, NBPF3, CCNG1, DUSP12, RPS4X, RORB, IGBP1, ETFA, CTNNAL1, UBA2, PLAG1, SSX2IP, GDI2, NDUFB4, LRP5, CCDC50, TSPAN6, EMB, SMAD5, H2BC12, CRYBG1,
TMX4, CKS1B, RRM1, SERPINH1, SALL3, SCCPDH, DIXDC1, TUBB4B, RSL24D1, NAE1, CDCA5, CORO1B, TMEM97, NDUFS8, ARHGAP5, COX7B, SLC7A5, ZUP1, CSNK2A2, PRIM1, ALDH3A2, NR3C1, ELOB, E2F2, TXNRD3,
TBC1D8, KYAT3, HMGA2, GOLIM4, UBE2Q2, DDIAS, HSBP1, SMAD4, PHKA1, PARD3, RPL5, NBAS, NDUFS5, ARK2C, CLIC1, HLA-A, SHMT1, DENND6A, DSCC1, IER3IP1, PCNA, SERF2, HMGB1, ABCA1, KIF15,
TDRD3, RPL36AL, GMFB, NDUFB11, CSNK2B, EPHB6, RNF169, STRBP, FOS, PHF5A, RPL35, H3C7, IFRD1, DVL1, GXYLT2, PLCB1, GMPR2, CERCAM, RPN1, MCTP1, NECTIN1, PRC1, PCSK5, KCNG3, CDKN2C,
SLCO4A1, MORF4L2, ZSWIM6, CPAP, VPS35, CNN3, SLC7A3, SH2D1A, EEF1A2, BICD2, WDR54, TUBB, ST8SIA4, GTF2F2, S100A11, GRB10, MRPL3, NAMPT, FANCL, CEP97, PELI2, REXO5, EIF2S2, CENPQ, IL7R,
LRR1, PTAR1, FMN1, UQCRH, RPL37A, BUB1, NDC80, TEAD1, RPL4, PTCRA, RPL19, H2BC15, CHD7, GLCE, THAP12, ATRAID, MEX3C, CCT5, BTN3A3, PSMG2, PSMD14, RSL1D1, MTX3, NUCKS1, RPS13,
HEBP2, FIRRM, SELENOT, PTPRM, RANBP1, SLCO1A2, WDR76, KIAA1671, SLC25A15, DEPDC1, RLIM, BNIP2, TNFRSF21, AGBL5, AIMP2, PSMA7, UEVLD, SELL, CDCA7L, SIPA1, MIB1, SAP30, RFC3, DNPH1, PTMA,
TMIGD2, AUNIP, RAB3D, EEF1A1, POMK, DNAJA2, ZNF680, CYCS, CEP70, RELL2, GPD2, GPANK1, TMEM107, CD1E, B4GALT5, LONRF1, CCT7, CD1B, TTK, TMEM71, PPIA, RAD18, SPEG, RSRC1, ATP11C,
ZNF629, RBFA, RPS15A, MAP3K1, RACK1, ZEB2, NUCB2, E2F1, KANK2, TXNRD1, ASAP2, MTHFD2, PELI1, ATP6V0A1, NXT1, MUSK, EGLN2, FXYD2, ADAM9, ITGAV, HSPA9, VIM, GTF3C5, PCMTD2, SKA3,
DUSP2, GPR160, RAI1, CANX, PCBP3, FAM111B, DNAJB1, RAD23B, TFAM, CYP1B1, P2RY1, PRELID3B, JUN, FBXO5, RPS11, ERI2, AGTPBP1, DNAJA4, NOTCH1, RAP2A, PRDM13, ABCA5, FTL, C1orf21, RPS17,
EEF1G, COPS3, CCNB1, PLS1, LRIG3, MT1F, RAG2, HOMER1, CNRIP1, BAG2, NETO2, KDM1A, SNX5, TADA1, RBM38, CCNA2, FBXO34, TSKU, NT5C3A, PHGDH, C12orf57, RNASEH2B, TOGARAM1, TNFRSF10B, LMAN1,
RFTN1, HMGA1, HACD3, MFAP4, NR1D2, IRF2BP2, DEK, CDT1, GTPBP4, PDGFC, RPL32, VAPA, HBS1L, RAD21

Set: GSE182680,GSE182683 5 V 8 DEXAMETHASONE HUMAN
Study: GSE182680, GSE182683
